Organism: Rattus norvegicus
Source: Enrichr library DrugMatrix
Set type: genes differentially expressed in rat or human cells and tissues after a compound
Resource: https://ntp.niehs.nih.gov/drugmatrix/

Up-regulated or higher (272):
Katnbl1, Dpp7, Acsl4, Zfp746, Smad5, Apoe, Ppp2r1b, Bkgd, Pip5k1c, Crtap, Pyroxd2, Fzd5, Tram1, Ctsh, Hcfc1r1, Slc3a2, Txnip, Ugdh, G0s2, Ndufa10l1, Bcl2l13, Gatm, Wdfy1, Pnrc2, Ctss,
Hspe1, Src, Glyatl2, Kgd4, Vdac2, Pkd2, Nherf1, Spon2, Copz1, Dapk1, Tmem51, Plac8, Slc6a8, Guk1, Tst, Kdelr1, Arhgap27, Numa1, Kcna2, Cnpy3, Bzw1, Ptpn7, Farsb, Setd3, Dynll2,
Mpst, Arf5, Snx3, Glmp, Bmpr1a, Cd63, Klk1b3, Iah1, Acy1, Mtarc2, Havcr1, Faap24, Mrps25, Pabir1, Slc25a10, Slc3a1, Dusp3, Hrg, Nit2, Rrp7a, Nedd8, Inhbe, Mrps7, Abhd14b, Banf1,
Pitpnb, Igfbp3, Nit1, Dpm2, Hoga1, Rpl12, Usp5, Gstm1, RGD1564906, Rab3ip, Shmt2, Ppp1cc, Cltrn, Scnm1, Mrps12, Rnf5, Vps29, Pdk2, Cyb5a, Slc27a2, Slc37a4, Rpl10, Pcmtd2, Ndufs7, Tns1,
Alb, Abhd8, Gsta2, Tars1, Scn4a, Ctbp1, Tnf, Ctsd, Slc4a4, Fmo1, Hp, Rpl23, Cops9, Tyrobp, Espn, Gc, Acaa2, Hspa8, Kifc1, Thnsl2, Gldc, Foxa3, Ptprj, Pgk1, Rheb,
Txn1, Ddc, Alpk3, Rraga, Lamp1, Ces1c, Cela1, LOC302085, Selenbp1, Avpr2, Dusp2, Ssna1, Wdr12, Slc25a33, Sars1, Pklr, Slc22a5, Ibsp, Prss8, Cpq, Vps51, Acsm2, Leng9, Tmlhe, Creg1,
Nipsnap1, Dio1, Rnh1, Xylb, Prlr, Eln, Dusp7, Idh3g, Haao, Ddx24, Vdr, Hfe, Sap130, P4hb, Cyp2e1, Rps19, Lrp2, Dcxr, Asxl1, C5h1orf210, Atp5mc2, Brd2, Tpp1, Pbld1, Nptxr,
Oxa1l, Cycs, Tcea3, Amacr, P2rx2, Mrps5, Bsg, Herpud1, Klf9, Nedd4, Csad, Atp6ap2, Eps8, Papss1, Bri3, Folr1, Mgat3, Gk, Fbp1, Maf, Rps6, Rai14, Gpx3, Pgrmc1, Fcf1,
Cox7b, Ak3, Slc25a3, Taldo1, Adh1c, Cth, Dao, Hand1, Hsd17b1, Capn15, Asic3, Slc7a7, Slc22a1, Galnt11, Lage3, Echs1, Sft2d1, Clcn1, C13h1orf115, Cyp1a1, S100a1, Taf13, Tcp1, Slc7a9, Immt,
Retsat, Atp5pb, Hpn, Golga7, Gstp1, Spp2, Hnmt, Mepce, Ethe1, Inmt, Npc2, Tmbim6, RT1-Da, Abca2, Echdc1, Agxt2, Usp2, Dmgdh, Mccc1, Pxmp4, Pld2, Pllp, Mrfap1, Arpin, Ranbp1,
Micos10, Odc1, Crym, Hmga2, Ccng1, Lrpap1, Cisd1, Nlrp6, Ppp4r3a, Cubn, Kmt2b, Foxn3, Npm1, Tprg1l, Mrps16, Ghdc, Atp6v0b, Cdc42, Calb1, Selenop, Slc17a5, Nat8f3

Down-regulated or lower (328):
Cr1l, Kmo, Tomm20, Etfb, Tff3, Spon1, Tagln2, Sparc, Anxa5, Pck1, Usp33, Eef1b2, Bnip3l, Gclm, Ranbp9, Tsen34, Gdi2, Enpep, Btf3, Fxyd2, Atp5f1c, Mmp14, Mfn2, Uqcrh, Gspt1,
Cox5a, Mif, Slc38a2, Gchfr, Wls, Lypla2, LOC494529, Aldh6a1, Sod2, Prelid1, Akr7a3, Nifk, Wdr1, Rbp1, Mxd4, Lyplal1, Memo1, Kank1, Cdh1, Uqcrc2, Stard7, Tfam, Mgp, Adora3, Auh,
Rps17, Mrpl32, Stmn1, Popdc2, Hsbp1, Esd, Atp5po, Calml4, Map4k3, Tmem183a, Itgb1, Rpl39, Atp5mc1, Dnaja2, Chmp5, Rpsa, Nfe2l2, Ncbp1, Bach1, Rfk, Sdcbp, Rps15, Slc25a4, Ndufa5, Septin2,
Sdhb, Ldhb, Hmgn1, Ggh, Eif3g, Sorbs1, Atp5f1a, Tpt1, Cdo1, Itm2c, Igfbp5, Churc1, Tmed2, Ppp1r1a, Mdh2, Calm2, Spp1, Use1, Tagln, Nnt, Tbca, Rarres2, Trim2, Ndfip1, LOC103690178,
Nudt4, Rsrc2, Atp6v1a, C10h5orf15, Pxmp2, Selenoh, Rpl6, Col6a3, LOC690109, Ndufa3, Decr1, Lactb2, Vmp1, Plod2, Ndrg1, Ninj1, Id2, C13h1orf116, S100a16, Cfl1, Apcs, Glul, Dcn, Nid2, Sult1c2a,
Hprt1, Nlgn2, Sod1, Tm9sf1, Sptbn1, Msrb1, Arf4, Mrps30, Mtx2, Rtl8a, Cltc, Ssr2, Gbe1, Cox19, Sypl1, Snw1, Mrpl16, Arl6ip5, Gstt3, Smtnl2, Psma5, Ppcs, Rab5if, Acss2, Slco1a8,
Ptcd3, Zfand6, Timm10, Bcap31, Sostdc1, Anpep, Pcolce, Bckdhb, Ccni, Selenow, Cstb, S100a4, Pacc1, Fermt2, Chpt1, Defb1, Thtpa, Dpys, HIAT1, Chchd3, Zfp36l1, Slc7a12, Psmb4, Rps20, Pts,
Uba2, Ermp1, Pcca, Fth1, Snrpb, Snrnp27, Tceal8, Ptpn18, Galm, Comt, Dstn, G6pc1, Nap1l4, Mier1, Ltap1, Hao2, Plpbp, Sft2d2, Ptpn11, Son, Sdhd, Cct2, Arl8b, Nme2, Anxa1,
Pfdn5, Irak1, Dlg1, Cfap20, C7h8orf82, Ciao2b, Atp5mf, Aadat, Dpp4, Commd8, Rpl32, Rnf128, Tmem147, Rida, Eif2s2, Nrep, Vrk3, Gabarap, Ndufv2, Oplah, Hadhb, Acadm, Sdf4, Pnrc1, Ppfibp1,
Cryz, Tmem204, Tgoln2, Ndufb8, Cln6, Eci3, Rps3a, Dnpep, Pcyt1a, Rps8, Nptn, Adsl, Vdac3, Acadl, Ezr, Acat1, Lamb1, Irf2bpl, Washc3, Trappc13, Cxcl12, Rab29, Ugp2, Selenof, Cdc50a,
Dus1l, Podxl, Gclc, Tmem218, Hnrnpa1, Aspa, Adhfe1, Atp6v1h, Brk1, Rps11, Septin4, Col4a5, Ybx1, Rbis, Rpl35a, Zc3h15-ps3, Fyttd1, Agrn, Rbm39, Upb1, Rnf130, Ran, Akr1b1, Ctnnal1, Pmpca,
Pah, Pon2, Ece1, Atp1b1, Acyp1, Dync1i2, Clcnka, Hif1a, Clta, UGT1A6, Hnrnpm, Tgm2, Cib1, Cd74, Chd1l, Cxxc5, Pcbp1, Atp6v1c1, Egf, Cnn3, Ppp2cb, Hmgb1, Psat1, Fbln5, Cul3,
Atp6v1f, Fam120a, Usp14, Ybx3, Vegfa, Fuca1, Eif5, Mrps35, Kdelr2, Umod, Park7, Rnasek, Prph, Cryab, Ndufs2, Fahd2a, Mrpl41, Rbbp7, Rnaset2, Slc25a30, Rab17, Psmc2, Hdip1, Eif4a1, Wsb2,
Pgcka1, Ubl3, Tm9sf2

Gene set: Fluvastatin-5 mg/kg in Corn Oil-Rat-Kidney-0.25d
